ursolic acid-2230
Homo sapiens, Harmonizome dataset CMAP Signatures of Differentially Expressed Genes for Small Molecules

Set type: small molecule perturbation
Association: gene-small molecule associations by differential expression of gene following small molecule perturbation
Measurement: gene expression by microarray

Increased expression (100):
- ACVR1B (activin A receptor type 1B)
- ADGRA2 (adhesion G protein-coupled receptor A2)
- AKR1C1 (aldo-keto reductase family 1 member C1)
- APBA1 (amyloid beta precursor protein binding family A member 1)
- AQP3 (aquaporin 3 (Gill blood group))
- ARPIN (actin related protein 2/3 complex inhibitor)
- ATF3 (activating transcription factor 3)
- BHLHE40 (basic helix-loop-helix family member e40)
- BIRC3 (baculoviral IAP repeat containing 3)
- CASP2 (caspase 2)
- CBL (Cbl proto-oncogene)
- CEMIP (cell migration inducing hyaluronidase 1)
- CFLAR (CASP8 and FADD like apoptosis regulator)
- COL17A1 (collagen type XVII alpha 1 chain)
- COL19A1 (collagen type XIX alpha 1 chain)
- CRKL (CRK like proto-oncogene, adaptor protein)
- CTBP2 (C-terminal binding protein 2)
- CTNS (cystinosin, lysosomal cystine transporter)
- DAPK1 (death associated protein kinase 1)
- DOP1B (DOP1 leucine zipper like protein B)
- DUSP4 (dual specificity phosphatase 4)
- EGFR (epidermal growth factor receptor)
- EGR1 (early growth response 1)
- ERN2 (endoplasmic reticulum to nucleus signaling 2)
- FOS (Fos proto-oncogene, AP-1 transcription factor subunit)
- GEM (GTP binding protein overexpressed in skeletal muscle)
- GINS4 (GINS complex subunit 4)
- GLB1L (galactosidase beta 1 like)
- GNG3 (G protein subunit gamma 3)
- GNL3L (G protein nucleolar 3 like)
- GOLGA8A (golgin A8 family member A)
- GUSBP3 (GUSB pseudogene 3)
- HFE (homeostatic iron regulator)
- HMGCS1 (3-hydroxy-3-methylglutaryl-CoA synthase 1)
- HMOX1 (heme oxygenase 1)
- HNRNPA0 (heterogeneous nuclear ribonucleoprotein A0)
- ICAM1 (intercellular adhesion molecule 1)
- IL6ST (interleukin 6 cytokine family signal transducer)
- INHBE (inhibin subunit beta E)
- INSIG1 (insulin induced gene 1)
- ISG20 (interferon stimulated exonuclease gene 20)
- ITIH2 (inter-alpha-trypsin inhibitor heavy chain 2)
- JAG1 (jagged canonical Notch ligand 1)
- JUN (Jun proto-oncogene, AP-1 transcription factor subunit)
- KLF2 (KLF transcription factor 2)
- KLF6 (KLF transcription factor 6)
- KLHL20 (kelch like family member 20)
- KLHL24 (kelch like family member 24)
- LIF (LIF interleukin 6 family cytokine)
- LPIN1 (lipin 1)
- LYST (lysosomal trafficking regulator)
- MAFF (MAF bZIP transcription factor F)
- MALL (mal, T cell differentiation protein like)
- MBNL2 (muscleblind like splicing regulator 2)
- MECOM (MDS1 and EVI1 complex locus)
- MED18 (mediator complex subunit 18)
- MEX3D (mex-3 RNA binding family member D)
- MIP (major intrinsic protein of lens fiber)
- MRTFA (myocardin related transcription factor A)
- NEAT1 (nuclear paraspeckle assembly transcript 1)
- NFKBIB (NFKB inhibitor beta)
- NID1 (nidogen 1)
- NIPAL3 (NIPA like domain containing 3)
- OAZ3 (ornithine decarboxylase antizyme 3)
- OGA (O-GlcNAcase)
- OMD (osteomodulin)
- PARD6B (par-6 family cell polarity regulator beta)
- PARP3 (poly(ADP-ribose) polymerase family member 3)
- PDE1C (phosphodiesterase 1C)
- PHLDA1 (pleckstrin homology like domain family A member 1)
- PKNOX2 (PBX/knotted 1 homeobox 2)
- PLCB2 (phospholipase C beta 2)
- PRRG4 (proline rich and Gla domain 4)
- PSD3 (pleckstrin and Sec7 domain containing 3)
- PTPN12 (protein tyrosine phosphatase non-receptor type 12)
- RALGPS2 (Ral GEF with PH domain and SH3 binding motif 2)
- RBFOX1 (RNA binding fox-1 homolog 1)
- RND1 (Rho family GTPase 1)
- SERHL2 (serine hydrolase like 2)
- SFTPC (surfactant protein C)
- SKIL (SKI like proto-oncogene)
- SLC11A1 (solute carrier family 11 member 1)
- SLC48A1 (solute carrier family 48 member 1)
- SLC7A11 (solute carrier family 7 member 11)
- SSR3 (signal sequence receptor subunit 3)
- SUZ12P1 (SUZ12 pseudogene 1)
- TBXT (T-box transcription factor T)
- TEP1 (telomerase associated protein 1)
- TGFB2 (transforming growth factor beta 2)
- TIMP3 (TIMP metallopeptidase inhibitor 3)
- TMEM209 (transmembrane protein 209)
- TNFAIP3 (TNF alpha induced protein 3)
- TNFRSF11B (TNF receptor superfamily member 11b)
- TRIM29 (tripartite motif containing 29)
- TWF1 (twinfilin actin binding protein 1)
- WNK1 (WNK lysine deficient protein kinase 1)
- XRCC2 (X-ray repair cross complementing 2)
- YPEL1 (yippee like 1)
- ZMYND8 (zinc finger MYND-type containing 8)
- ZNF652 (zinc finger protein 652)

Decreased expression (100):
- ZGPAT (zinc finger CCCH-type and G-patch domain containing)
- ARHGEF26 (Rho guanine nucleotide exchange factor 26)
- SAYSD1 (SAYSVFN motif domain containing 1)
- GABRB2 (gamma-aminobutyric acid type A receptor subunit beta2)
- NOCT (nocturnin)
- CCP110 (centriolar coiled-coil protein 110)
- DPY19L1P1 (DPY19L1 pseudogene 1)
- MUL1 (mitochondrial E3 ubiquitin protein ligase 1)
- ARHGDIB (Rho GDP dissociation inhibitor beta)
- CDC42EP1 (CDC42 effector protein 1)
- OPA3 (outer mitochondrial membrane lipid metabolism regulator OPA3)
- NPFFR1 (neuropeptide FF receptor 1)
- CNNM1 (cyclin and CBS domain divalent metal cation transport mediator 1)
- TUBA3C (tubulin alpha 3c)
- TICAM1 (TIR domain containing adaptor molecule 1)
- FOXD1 (forkhead box D1)
- ELSPBP1 (epididymal sperm binding protein 1)
- ETNK2 (ethanolamine kinase 2)
- HCFC2 (host cell factor C2)
- HERC6 (HECT and RLD domain containing E3 ubiquitin protein ligase family member 6)
- BTBD2 (BTB domain containing 2)
- ARMCX2 (armadillo repeat containing X-linked 2)
- NOD1 (nucleotide binding oligomerization domain containing 1)
- NT5DC3 (5'-nucleotidase domain containing 3)
- TNS2 (tensin 2)
- BAHCC1 (BAH domain and coiled-coil containing 1)
- ZNF37BP (zinc finger protein 37B, pseudogene)
- RAB5C (RAB5C, member RAS oncogene family)
- ZNF205 (zinc finger protein 205)
- SULT2B1 (sulfotransferase family 2B member 1)
- TIMM17B (translocase of inner mitochondrial membrane 17B)
- AUP1 (AUP1 lipid droplet regulating VLDL assembly factor)
- KIAA0319L (KIAA0319 like)
- KRT15 (keratin 15)
- DYRK3 (dual specificity tyrosine phosphorylation regulated kinase 3)
- PCDHB8 (protocadherin beta 8)
- ELOVL4 (ELOVL fatty acid elongase 4)
- TMLHE (trimethyllysine hydroxylase, epsilon)
- PRICKLE3 (prickle planar cell polarity protein 3)
- MTHFS (methenyltetrahydrofolate synthetase)
- SEMA4A (semaphorin 4A)
- TMCC2 (transmembrane and coiled-coil domain family 2)
- NABP2 (nucleic acid binding protein 2)
- FSD1 (fibronectin type III and SPRY domain containing 1)
- WDR33 (WD repeat domain 33)
- CENPT (centromere protein T)
- RCAN3 (regulator of calcineurin 3)
- SLC16A10 (solute carrier family 16 member 10)
- HIVEP3 (HIVEP zinc finger 3)
- MYOZ1 (myozenin 1)
- LY6D (lymphocyte antigen 6 family member D)
- C1QTNF3 (C1q and TNF related 3)
- MAPKBP1 (mitogen-activated protein kinase binding protein 1)
- XYLT2 (xylosyltransferase 2)
- CCNE1 (cyclin E1)
- PALM (paralemmin)
- GATA4 (GATA binding protein 4)
- POLL (DNA polymerase lambda)
- NLRX1 (NLR family member X1)
- IRF2BP1 (interferon regulatory factor 2 binding protein 1)
- RPGRIP1L (RPGRIP1 like)
- EEF2KMT (eukaryotic elongation factor 2 lysine methyltransferase)
- ITPKB (inositol-trisphosphate 3-kinase B)
- CRIP1 (cysteine rich protein 1)
- LIN7A (lin-7 cell polarity scaffold A)
- VEGFB (vascular endothelial growth factor B)
- RAD54L2 (RAD54 like 2)
- OLFML2A (olfactomedin like 2A)
- TOP6BL (TOP6B like initiator of meiotic double strand breaks)
- CACNA1H (calcium voltage-gated channel subunit alpha1 H)
- CUL9 (cullin 9)
- SERPINF1 (serpin family F member 1)
- PACS1 (phosphofurin acidic cluster sorting protein 1)
- WFDC2 (WAP four-disulfide core domain 2)
- TM6SF1 (transmembrane 6 superfamily member 1)
- SLC9A2 (solute carrier family 9 member A2)
- RFNG (RFNG O-fucosylpeptide 3-beta-N-acetylglucosaminyltransferase)
- NXPH4 (neurexophilin 4)
- CATSPERZ (catsper channel auxiliary subunit zeta)
- RPAP2 (RNA polymerase II associated protein 2)
- ERMAP (erythroblast membrane associated protein (Scianna blood group))
- LZTS3 (leucine zipper tumor suppressor family member 3)
- RANGRF (RAN guanine nucleotide release factor)
- FBXL7 (F-box and leucine rich repeat protein 7)
- GADD45G (growth arrest and DNA damage inducible gamma)
- MGC12488
- PHC1 (polyhomeotic homolog 1)
- BCL7B (BAF chromatin remodeling complex subunit BCL7B)
- NPM3 (nucleophosmin/nucleoplasmin 3)
- UNC119 (unc-119 lipid binding chaperone)
- ARRB1 (arrestin beta 1)
- GAMT (guanidinoacetate N-methyltransferase)
- CNNM4 (cyclin and CBS domain divalent metal cation transport mediator 4)
- H3C2 (H3 clustered histone 2)
- PAIP2B (poly(A) binding protein interacting protein 2B)
- RPAP1 (RNA polymerase II associated protein 1)
- RHBDD3 (rhomboid domain containing 3)
- PKN1 (protein kinase N1)
- MMP15 (matrix metallopeptidase 15)
- DYSF (dysferlin)
